Gene set: GSE175920 0 V 1 NMDA MOUSE
Species: Mus musculus
Database: Enrichr library RummaGEO DrugPerturbations 2025
Study: GSE175920
Set type: genes differentially expressed after treatment with a drug or compound
Resource: https://rummageo.com/

Up-regulated or higher (151):
Abt1, Adrb1, Alkbh5, Arf4, Arih2, Arl4d, Arl5b, Atf3, B4galt1, Bmp2, Brip1, Btg1, Btg2, Calm1, Cbx4, Cbx8, Ccn1, Ccnd3, Ccnl1, Ccno, Cdkn1b, Cebpb, Cenpa, Chka, Ciapin1,
Cited2, Cry2, Cwc25, Ddx3x, Dipk2a, Dlx5, Dnajb1, Dnajb4, Dusp1, Dusp6, Dxo, Efnb2, Egr1, Egr2, Egr3, Egr4, Eif5a, Emd, Errfi1, Esyt1, Erf, Fbxo33, Fgf5, Fjx1, Flrt3,
Fmo1, Fos, Fosb, Fosl1, Foxg1, Gadd45b, Gadd45g, Gla, Gmppb, Gpr15lg, Gpr19, Hgfac, Hic1, Hnrnpa2b1, Ier2, Ier5, Ifrd1, Impdh2, Insig1, Irf2bp2, Irf2bpl, Irs2, Jun, Junb, Jund,
Kcnj2, Klf16, Klf4, Klf5, Klf6, Lmbr1l, Lrrc4, Maff, Mafk, Mcl1, Mex3b, Mideas, Midn, Mknk2, Msantd7, Nap1l5, Nedd9, Nefl, Nfkbid, Nfkbiz, Noct, Arc, Nop53, Npas4, Nptx1,
Nr4a1, Nr4a2, Otud1, Ovca2, Pcdh8, Pde4d, Peg10, Per1, Pim3, Plk2, Pnn, Pnrc1, Ppp1r15a, Ppp2ca, Ptbp1, Ptgs2, Rasgef1b, Rasl11a, Rasl11b, Rgs4, Rnd3, Rps27a, Sap18, Sbds, Sgk1,
Shisa2, Siah2, Sik1, Slc16a1, Slc38a6, Sod1, Sox4, Spry2, Spty2d1, Srf, Srsf5, Stil, Taf7, Tal1, Tinf2, Tiparp, Tob1, Trib1, Trim71, Tslp, Txndc11, Vps37b, Zbtb1, Zfand5, Zfp281,
ZNF184

Down-regulated or lower (44):
- Amer1 (APC membrane recruitment 1)
- Ccnj (cyclin J)
- Champ1 (chromosome alignment maintaining phosphoprotein 1)
- Dyrk3 (dual-specificity tyrosine phosphorylation regulated kinase 3)
- Grm7 (glutamate receptor, metabotropic 7)
- Gtf2a1 (general transcription factor II A, 1)
- Ift70b (intraflagellar transport 70B)
- Insm1 (insulinoma-associated 1)
- Jrkl (Jrk-like)
- Kbtbd7 (kelch repeat and BTB (POZ) domain containing 7)
- Kbtbd8 (kelch repeat and BTB (POZ) domain containing 8)
- Klf10 (Kruppel-like transcription factor 10)
- Larp4 (La ribonucleoprotein 4)
- Map10 (microtubule-associated protein 10)
- Mars2 (methionine-tRNA synthetase 2 (mitochondrial))
- Mex3c (mex3 RNA binding family member C)
- Pdik1l (PDLIM1 interacting kinase 1 like)
- Pkp1 (plakophilin 1)
- Polr1f (RNA polymerase I subunit F)
- Ppp1r3d (protein phosphatase 1, regulatory subunit 3D)
- Rbak (RB-associated KRAB zinc finger)
- Rbm5 (RNA binding motif protein 5)
- Rnf139 (ring finger protein 139)
- Slc30a1 (solute carrier family 30 (zinc transporter), member 1)
- Snip1 (Smad nuclear interacting protein 1)
- Sp3 (trans-acting transcription factor 3)
- Zbed4 (zinc finger, BED type containing 4)
- Zbtb3 (zinc finger and BTB domain containing 3)
- Zbtb6 (zinc finger and BTB domain containing 6)
- Zc3h6 (zinc finger CCCH type containing 6)
- Zfp128 (zinc finger protein 128)
- Zfp287 (zinc finger protein 287)
- Zfp319 (zinc finger protein 319)
- Zfp329 (zinc finger protein 329)
- Zfp518b (zinc finger protein 518B)
- Zfp770 (zinc finger protein 770)
- Zfp786 (zinc finger protein 786)
- Zfx (zinc finger protein X-linked)
- Zkscan8 (zinc finger with KRAB and SCAN domains 8)
- ZNF449
- ZNF606
- ZNF646
- Zscan2 (zinc finger and SCAN domain containing 2)
- Zswim6 (zinc finger SWIM-type containing 6)
